LJP009 HEPG2 24H-PF-3758309-1.11
Homo sapiens, Enrichr library LINCS L1000 Chem Pert

Set type: genes differentially expressed after treatment with a drug or compound
Resource: https://clue.io/

Up-regulated or higher (94):
AAMDC, ABCB6, ABHD4, AKAP8L, AKR1C1, AKR1C2, APLP2, ASCC3, ATP1B1, ATP1B3, ATP6AP1, ATP6V0D1, BAG3, BBX, BCAP31, BTG1, CCDC92, CCND1, CD59, CDKN1A, CHRDL1, CIDEC, CLPTM1, CYB5R1, DDX17,
DDX3Y, DNAJC6, EIF1AY, EMC3, EPS8L2, FAM50A, FLNA, FOLR1, GLS, GRN, GSN, H1-2, H2AC6, H2BC12, H2BC12L, H2BC4, H2BC5, H2BC6, H3C10, H4C8, HACD1, HEBP1, HSPA1A, HTATIP2, IDS,
IGF1R, INPP1, ITGA3, KDM5D, LBH, LRP10, MIR22HG, OBSL1, OPTN, ORMDL2, PDZK1IP1, PF4, PNKP, PPBP, QPCT, RBP4, RETSAT, RIOK3, RNF103, RPS27L, SMAD3, SOX9, SPATA20, SRC, STOM,
TCEAL4, TFE3, TGM2, TM4SF1, TMEM59, TNFRSF10B, TNFRSF21, TOP1, TP53I3, TPP1, TPST2, TRIM8, UCHL1, VCL, YBX3, YPEL5, ZMAT3, ZNF451, ZNF91

Down-regulated or lower (153):
ACAT2 ALDH1A3 ANP32E ASF1B ASPM ASPN AUTS2 BGN C7 CADM1 CCNA2 CCNE1 CCR2 CD200 CDC25A CDC6 CDCA4 CDK1 CENPA CENPF CENPN CEP55 CFH CHEK2 CILP
CIT CLEC11A COL15A1 COL1A2 COL3A1 CXCL14 DCK DCN DLK1 DMD DND1 DSCC1 DTL DUT EIF4EBP1 ENPP2 FABP5 FEN1 GALNT3 GINS1 GINS2 GINS3 GPM6B GPNMB GRWD1
H4C3 HADH HMGB1 HMGB2 HMGCS1 HMGN2 HMMR HSPA2 IGFBP2 IGFBP7 IL1R1 IL1R2 IMPA2 INSIG1 KDELR3 KIF15 KIF20A KIT LAMP5 LMNB1 LMO4 LRIG1 LRRC17 LUM MAD2L1
MAGEA3 MAGEA6 MAL MATN2 MCAM MCM2 MCM3 MCM4 MCM5 MCM6 MCM7 MFAP5 MGP MKI67 MSH6 MTHFD1 MYB MYBL2 MYH10 NANOG NREP NUSAP1 OIP5 PAICS PDGFRA
PHGDH PLK1 PLK4 PLN PLP1 POLE2 PRIM1 PSD3 PTPRZ1 QKI RAD51 RAD51AP1 RFC3 RNF130 RRM2 SCGB2A1 SDC2 SERINC5 SERPINF1 SFN SFRP1 SFRP4 SIVA1 SKP2 SLC4A4
SORL1 SPARC SPARCL1 SPC25 SPP1 SRSF7 STMN1 SULF1 SYNCRIP TAGLN TFDP1 TGIF1 THBS2 TMEM47 TMEM97 TMPO TMSB15A TOP2A TPPP3 TRIP13 TRMT5 TSPAN7 TSPAN8 UBE2C VCAN
VRK1 XIST ZWINT
